CTNNB1 beta-catenin S37A mutant human GSE1473 sample 1217
Homo sapiens, Enrichr library Gene Perturbations from GEO

Study: GSE1473
Set type: genes differentially expressed after knockdown, knockout, mutation or overexpression of the named gene
Resource: http://www.ncbi.nlm.nih.gov/geo/

Up-regulated or higher (400):
ATP6V0B, SSB, METTL17, OAZ2, RBMX, EIF4A2, ARPC2, SAE1, RPS3, NOL11, PDHB, EIF2S2, NDUFC1, EMC7, NME1, ELAVL1, BYSL, POLR2E, TUBA1A, PEF1, CDIPT, KRT18, CCT7, CD81, TNC,
NIPA2, EIF4H, GPX1, FSCN1, CRYZ, GLO1, RPS27A, CHCHD2, LYPD1, OAZ1, SLC39A14, RPL13AP6, NUP43, DPM1, HSPA5, TUBB3, TARS1, BIK, JTB, COPS3, YARS1, USP1, FBL, PSMC6, ILF2,
UBE2S, PHB1, TUBB4B, SYNGR2, DLD, ATP1B3, SNRPA1, COX5A, AOPEP, GJA1, TUBB2A, PFN2, LY6G6D, FAM3C, TMEM33, CANX, ACTB, PMAIP1, TIMM13, IARS1, GPI, POLR2F, TUBA1B, PRMT1, ZNF207,
RAB8A, HADHB, RABGGTB, ANP32B, CDO1, RHOB, MRPL3, RABL6, PPIB, MSX1, NUCLEOLIN, GAPDH, NDUFS6, RPL29, DCXR, PSMD14, BEX1, ZWINT, GNAI1, TOP1, PPT1, HOXA9, HPRT1, ATF4, CCDC86,
CLIC1, GOT2, RTRAF, GNL3, GET1, OLA1, PA2G4, ADRM1, COTL1, MRPL39, UCHL1, LAPTM4B, HSD17B10, MRTO4, NSA2, CXADR, RAC1, IPO7, STAU1, IFITM2, TMEM126B, MFAP2, MARCKSL1, PSMB6, LTA4H,
LRRC59, ETFA, DDX5, CS, ETF1, PPP1CC, KIF5B, EIF3H, PSMD12, SNRPG, CNOT7, RNPS1, TMBIM6, PDCD2, CORO1C, NOP10, COPB1, QPCT, EIF5A, DDX50, CCNC, CA2, CRABP2, RPS23, PSMA4,
PABPC1, ODC1, PHB2, EFNB2, EIF3B, RPS18, TRA2B, SERPINF1, PSMA1, HLA-C, FAT1, GSPT1, PDIA6, YWHAE, CALCB, UQCRFS1, BAMBI, PPP2R2A, PSMD2, POLDIP2, PRR5-ARHGAP8, EIF6, NAE1, NXN, DDAH1,
RCN2, UBA2, LEF1, CLPP, CHPT1, PCMT1, SRP19, PARP1, AKR1B1, HSPA8, HMGN1, CCT3, FZD7, ELP5, FAM168B, NPTX1, HDGF, EEF2, PTMAP5, EIF2S3, ASNS, TUBB, HMGB3, MAPRE1, SLC1A3,
MTX1, SLC25A3, DDX39A, TUBA1C, IFITM1, TPI1, RPF1, U2AF1, MRPS2, ACTR3, UBB, PPIF, SF3B1, TSPO, TMED9, MTHFD2, HLA-DRB1, RBP1, PSMA3, SRSF3, DSP, SUMO3, PERP, EFHD1, SLC3A2,
SLC25A5, PMPCB, LAMP1, CNIH1, EEF1A2, NPM1, RGPD8, SET, HSBP1, PRPF40A, ATP6V1A, GLRX5, PRDX1, PSMB3, SUB1, IFNGR2, HSP90AB1, TMED2, SSNA1, PGRMC1, MDH1, CCT5, PPP2CA, FGF20, HEBP2,
RPS7, CCNB1IP1, TRMT112, VDAC2, PSMD3, TPBG, PARL, RBX1, SERBP1, PSMB2, TNPO1, BSG, SLC20A1, ENO1, SNRPD3, DNAJC7, MNX1, NSMF, CNBP, SDCBP, ENPP2, HOXA1, FTH1P5, PRMT5, CKAP4,
SLC38A1, ASS1, RCC1, PDIA3, PAICS, PNP, UBE2M, DENR, AKIRIN1, LDHA, BCAP31, HSP90AA1, ALDOA, PGAM1, SELENOT, PRPS1, RPL27, DNAJA1, STRAP, ABCD3, HOXA10, SAT1, HNRNPK, ALDH1A2, UBE2E1,
ECHS1, CCND1, SLIRP, NAT10, MLLT11, GPX4, ATF3, KPNA2, TOMM34, SEC31B, SRPRB, STIP1, BUD23, CCND2, ATP6V0C, EIF3CL, BANF1, YTHDF1, XRCC6, RPL22, MSX2, HUWE1, COLEC12, NDUFC2, SRSF4,
SCML1, NDUFAB1, PTGES3, HOMER2, SUZ12, ZMPSTE24, CHORDC1, TSPAN13, OAT, VDAC1, EIF3E, HSD17B12, HOXB2, SLC7A5, DDX21, AHSA1, H2BC12, CMTM6, ATP5MC3, C1QBP, HLA-DRB5, POP7, CSNK2B, CDC123, CCT4,
PRDX4, HLA-B, GHITM, SEPTIN9, RANBP1, MORF4L2, GLDC, MAEA, PTBP1, SLK, HSPB1, UCK2, COCH, ENTREP3, FEN1, GAL, NUCKS1, CEBPB, SLIT2, CD9, SINHCAF, NGRN, KCTD12, HYOU1, LSM12,
LMO2, ENC1, FABP5, ANOS1, HIGD1A, TFRC, NOMO2, PSMB5, NARS1, DRG1, CDK2AP1, TM9SF2, PPA1, MIF, ATP5F1A, RAB5IF, DKK1, SNRPB, DNAJA3, EIF3D, SARS1, TPD52L1, DDX47, DDB1, SETP4

Down-regulated or lower (200):
ACTG1, ADD3, ARL6IP1, ATIC, ATP5MC1, ATP5MC2, ATP5MF, ATP5PD, ATP5PO, BASP1, BEX3, BOLA2, CALM2, CD99, CDK16, CDK5RAP3, CENPU, CKAP5, CLNS1A, CLTC, COA3, COL2A1, COX5B, COX6A1, COX6C,
COX7A2, COX7B, COX8A, COXFA4, CSRP2, CUEDC2, DDB2, DDIT4, DDT, DYNLL1, DYNLT1, ECI1, EEF1A1, EEF1A1P9, EEF1B2, EEF1G, EIF3F, EIF3L, ELOB, FASN, FAU, FHL1, FLNA, FOXF2, FSTL1,
FXYD6, GLUL, GNPAT, GSTA4, GTF2H5, H2AZ1, H3P6, HAND1, HAUS4, HEY1, HLTF, HMGB2, HMGN2, HMGN3, HNRNPA1, HSPA1A, HSPA1B, ID1, ID3, IER5, ISYNA1, KLHDC2, LAP3, LBR, MCM3,
MCM5, MCM7, MDK, MID1, MIR1244-3, MXRA7, MYBL2, MZT2A, MZT2B, NACA, NACA4P, NAP1L1, NASP, NBPF10, NBPF14, NDUFA1, NDUFA13, NDUFB11, NDUFB2, NDUFB6, NDUFV1, NHP2, NME3, NME4, NOP53,
NOTCH2NLA, PABPC3, PARK7, PCMTD2, PCNT, PDCD4, PHGDH, PI4KAP1, PLEKHJ1, PNN, POLR2I, PRC1, PRPH, PTTG1, QARS, RACK1, RBBP7, RHOA, RNASEH2A, RPA3, RPL10A, RPL11, RPL12, RPL13A, RPL17,
RPL18AP3, RPL19, RPL23, RPL23A, RPL27A, RPL28, RPL3, RPL31, RPL32, RPL34, RPL35, RPL35A, RPL36, RPL36A, RPL36AL, RPL37, RPL38, RPL39, RPL4, RPL41, RPL9, RPLP0, RPLP1, RPLP2, RPS11,
RPS12, RPS14P3, RPS15A, RPS16, RPS19, RPS2, RPS20, RPS25, RPS27, RPS27L, RPS29, RPS5, RPS6, RPS8, RPS9, S100A10, SELENOP, SERF2, SLC25A6, SLC35E2B, SLC38A2, SNAI2, SNRPD2, SNRPE, SOD1,
SOX11, SSR4, STRA13, SUMO2, TALDO1, TIMM17B, TIMM8B, TMA7, TMEM258, TMSB10, TOMM7, TRMT5, TTC19, TUG1, TUSC3, TYMS, UBA52, UBC, UBL5, UFC1, UQCRQ, UXT, VIM, XIST, XRCC5
